Set: Nitrendipine-10 mg/kg in Corn Oil-Rat-Heart-0.25d
Species: Rattus norvegicus
Database: Enrichr library DrugMatrix
Set type: genes differentially expressed in rat or human cells and tissues after a compound
Resource: https://ntp.niehs.nih.gov/drugmatrix/

Up-regulated or higher (308):
Abtb2 Acad8 Acsl1 Acta1 Actl6a Adam15 Adamtsl4 Adora3 Adra2b Akr1a1 Akr1b1 Alpk3 Anapc15 Ankrd9 Anxa2 Apoe ARD1 Arf5 Arhgap8 Arl4a Asic3 Atp5mc2 Atp5pb Atp5po Atp6v1c1
Baat Babam2 Bach1 Bag3 Banf1 Bloc1s2 Bnip1 Bsg C18h18orf32 Capn15 Casq1 Cavin2 Cavin3 Ccr5 Cd36 Chchd3 Chst10 Clic2 Clpp Clu Coa5 Col5a1 Col5a3 Coq7 Cox14
Cox17 Cspg4 Csrp3 Cyp1b1 Cyp4b1 Dapk1 Ddx1 Dennd4b Dhrs7c Dio1 Dmac1 Dnajc15 Dusp2 E2f5 Echs1 Eif2s1 Eif2s3 Emc6 Ephx2 Faap24 Fhl2 Fkbp1a Flna Folr1 Foxa3
Fuom G6pd Gadd45a Gatad2b Gda Gfra3 Ghdc Gldc Glod5 Gnb1 Gpx3 Grik5 Grm7 Gsta2 Gstp1 Gzma Hacd1 Hal Hcfc1r1 Hcrtr2 Hemgn Hhatl Higd2a Hipk2 Hmga2
Hopx Hpn Hrg Hspa8 Htra1 Ibsp Id3 Idh3g Inhbe Inpp5f Irf9 Isca2 Itga7 Itgb1bp2 Itm2c Ivd Jun Kcna2 Khk Pnp Kmt2b Kti12 Lage3 Lamtor1 Lamtor2
Laptm4b Leng9 Lias Maf1 Mag Map2k5 Mat2b Mbd3 Mcpt1 Mfap5 Mfge8 Mmp2 Mob2 Mpc1 Mrpl16 Mrpl9 Mrps16 Mrps24 Mrps25 Mrps5 Mylk3 Myo9a Naxe Ndufaf8 Ndufb11
Ndufb8 Ndufs7 Nedd4 Nedd8 Nfkb1 Nipsnap1 Nlgn2 Npc2 Nptxr Numb Obscn Odc1 Orm1 P2rx2 Pabir1 Pacsin3 Papss1 Pbx2 Pcmtd2 Pcna Pcp4l1 Pcsk7 Pcyt1a Pdk1 Pecr
Pfdn1 Pfdn5 Pgap6 Phlda3 Phldb1 Phpt1 Pip5k1c Pkd2 Pkig Pklr Pla2g5 Plat Pld2 Plec Plekhf1 Plpp3 Pmp22 Pmvk Pnrc2 Pola2 Pole4 Polr2c Polr2i Popdc2 Ppa1
Ppm1f Ppp1cc Ppp1r18 Ppp2ca Ppp2r1b Prdx2 Prph Prpsap2 Psma1 Psmb10 Psmb3 Psmb7 Psmd11 Psmd13 Psmd3 Psme1 Ptgis Pth2r Ptp4a3 Ptpa Rabl6 Rai14 Rangrf Rapsn Rarres2
Rest RGD1561181 Rgs5 Rhoc Rnf114 Rpl10a Rpl12 Rpl39 Rpp30 Rps15 Rps17 Rps20 Rrad Rrp7a S100a1 S100a4 S100b Sae1 Samm50 Sar1b Sars1 Schip1 Scmh1 Scn4a Scnm1
Sdf2l1 Sdhb Selenop Serpini2 Sert1 Sertad1 Sh2b1 Shank3 Slc25a20 Slc25a4 Slc6a18 Slk Sln Slpi Smad5 Sms Smtn Snapin Snx18 Sparc Spink8 Srsf5 Suclg1 Sycn Tacr1
Tcea3 Tceal9 Timm17a Tle5 Tmem126a Tmem141 Tmem14c Tmem212 Tmem223 Tmem256 Tmem38a Tmem50a Tnf Tnfsf12 Tnni3 Tpsb2 Trak2 Trim63 Tsen15 Tst Ttn Ubl4a Ubqln4 Unc119 Uqcc2
Uso1 Usp2 Vipr1 Vps29 Vps51 Xab2 Ypel3 Ywhag

Down-regulated or lower (292):
Tmem65, Lamb1, Sorbs1, Cops6, Psenen, Ckm, Atp1b1, Pgk1, Cox6a2, Crat, Lsm5, Alas2, Klhl41, Hibadh, Rere, Cox5a, Ndufa5, Nnt, Uqcrh, Prkar1a, Atp5mc3, Ccni, Ndufa3, Ugp2, Son,
Vegfa, Larp4b, Ndufb5, Cul3, Rpl10, Stard7, Col6a1, Ptcd3, Bzw2, Tfrc, Vdac2, Depp1, Acss2, Rbis, Nme2, Pnpla2, Adsl, Rbbp7, Serbp1, Glul, Anapc5, Cdc42, Cdc50a, Mrfap1, Zc3h15-ps3,
Timm10, Marchf6, Trim72, Cdv3l1, Arf4, Qki, Decr1, Pln, Uqcrc2, Ppfibp1, Acat1, Ccdc141, Rbm8a, Snx5, Afg3l2, Ndufv2, Hadhb, Pacsin2, Pdlim1, Hspb7, Bpgm, Pdk2, Cxxc5, Ddi2, Rraga,
Ciao2b, Dnpep, Zfp638, LOC685548, Tsc22d4, Mrps30, Mxd4, Rack1, Tsen34, Tmed9, Dlat, Bckdhb, Sh3bgr, Fblim1, Hnrnpm, Hprt1, Dnaja2, Atp5f1c, Rpl23, Anxa1, Cfl1, Hnrnpk, Auh, Col4a1, Cs,
Ybx1, Ndufs2, Nexn, Aldh6a1, Arhgef7, RGD1565889, Actr10, Idh3a, Wdr13, Eif4ebp1, Atp5mf, Sub1, Zfand6, Pmpca, Actn2, Acta2, Wdr1, Chpt1, Pgam1, Arl2bp, Ptpn11, Myh9, Akt1, Rpsa, Habp4,
Tubb4b, Btbd1, Tspan3, Gbe1, Commd8, Nomo1, Tmod1, Pxdn, Kank1, Arl8b, Zfp330, Rnase4, Slc4a1ap, Vps25, Col6a3, Lhfpl6, Cryab, Ola1, Coq3, Kdelr2, Slc25a3, Nap1l4, Acaa2, Ltap1, Dsp,
Tm9sf2, Etfb, Snrpel1, Trak1, Gclm, Esd, Rps19, Ndufb10, Vim, Stmn1, Mgp, Cfap20, Rnf130, Pitrm1, Mrps15, Tagln2, Ptgr2, Rcan2, Mtx2, Mif, Atp5f1a, Sdhd, Nek9, Tmcc2, Psma6,
Pgp, Igfbp5, Sdcbp, Wsb2, Agl, Ccdc47, Myl3, Rnf10, Retreg1, Ldhal1, Pacc1, Hrc, Rps8, Ywhah, Mrps7, Hmgn1, Vdac3, Cidea, Fhl1, Rps6, Urod, Tcp1, Sypl1, Smpd1, Clpx,
Mfn2, Pde4dip, Cox7b, Mier1, Tpm1, Tprg1l, Cav1, Rbm39, Nrep, Mdh2, Fam162a, Hk1, Zfp36l1, Ndufb7, Cstb, Acadm, LOC690109, Fundc1, Luc7l2, Cav3, Ankrd13c, Nptn, Ankrd10, Rps5, Bag1,
Penk, Cox8b, Palm2akap2, Mybpc3, Ece1, Alas1, Tspan12, Alkbh3, Dyrk2, Akap17a, Fabp4, Mrps35, Tgoln2, Immt, Doc2g, Eef2, Clta, Uba2, Inpp5a, Pxmp2, Trim35, Hdip1, Acads, C1h11orf58, Cpt1b,
Gspt1, Tuba1b, Rps11, Trappc13, Smap2, Lmod2, Snrpb, Ldaf1, Cycs, Sod1, Ube2j2, Fbxw5, Rnasek, Phlda1, Ndufs6, Tns1, Agrn, Tpt1, Myadm, Copb2, Ldb3, Lrpprc, Ehd4, Dcn, Cd74,
Psmb4, Fgf9, Sod2, Scp2, Ackr3, Bcap31, Rbm18, Irf2bpl, Fth1, Rpl32, Kgd4, Park7, Rpl6, Acot13, Ppp2cb, Pcbp1, Htra3
